Organism: Homo sapiens
Source: Enrichr library LINCS L1000 Chem Pert
Set type: genes differentially expressed after treatment with a drug or compound
Resource: https://clue.io/

Up-regulated or higher (69):
APOE, ASAP2, BHLHE41, BSCL2, CCL4, CEP15, CFD, COL11A1, CTSD, CTSL, DDOST, DEFB1, DNPH1, DUSP10, EGFL6, FBP1, GALNT12, GNG12, GNS, GPC4, HLA-DPB1, HLA-DQB1, HLA-DRB1, IL1RN, KAZN,
KCNS3, LAMP2, LDLRAP1, LDOC1, LITAF, LTBP1, LY6E, LY75, LYZ, MAN2B1, MAN2B2, MEIS1, MOXD1, MTSS1, NELL2, NNT, OS9, P4HTM, PAK1, PPIE, PPT1, PTN, PTPRC, RARRES1, RFX5,
RHOB, SCG5, SCPEP1, SERPINA1, SERPING1, SF1, SH3YL1, SLC25A14, SLC3A1, SPINT2, SPP1, SRGN, STC1, TMSB15A, TSPAN3, TUSC3, UCHL1, ZEB2, ZNF331

Down-regulated or lower (47):
HSPA2, CHORDC1, CEP57, HOPX, MMP7, ACTA1, RFTN1, UBE2C, SMAD7, IGFBP4, VCAN, NAT1, CCNA2, HMGCS1, LTF, ID1, MREG, ZMYM2, ME2, CLTC, TUBB4B, CDC20, IVNS1ABP, TMEM100, HPGD,
CEBPA, NUDT9, LTBP2, MARCKS, ID3, PSMG2, PDHX, CCNB2, SRSF1, RNMT, PNP, PIK3C2A, TAGLN, UBE2G1, TOP2A, RAP1GDS1, PSMD12, PLK1, S100P, MYBPC1, RAE1, HTRA1

Gene list: LJP007 HEPG2 24H-OTSSP167-10
